C18orf32
Homo sapiens, CM4AI KOLF21J CRISPRi Gene Perturbation Atlas, Harmonizome

Up-regulated genes (240):
ACAD8, ACKR5, ACP4, ADAM18, ADAM20, ADGB, AICDA, AIFM3, AQP6, ARFGAP1, ARID5A, ARMC10, ARMC12, ASCL3, ATP1A4, ATP6V0D2, BAG1, BCL9L, BEST3, BIN2, BSX, BTK, C10orf95, C13orf46, C1QL3,
C20orf96, C5AR2, C7orf57, C8orf89, CATSPERH, CCDC184, CD160, CD28, CD8B2, CDH5, CEACAM16, CEACAM8, CEBPE, CEP162, CHI3L1, CHRNA2, CHRNA6, CLCA2, CLEC14A, CLEC20A, CLIC5, CLIP4, CLRN1, CLRN2, CNR1,
CNTF, COX8A, CPA5, CPHXL2, CPNE2, CPXM1, CRYGA, CSF1R, CTSF, CX3CL1, CXCL2, DAO, DAPP1, DCDC2B, DDN, DENND1C, DHFR2, DHH, DOLK, EDN3, EOMES, ERAS, EREG, F2RL2, FAM167A,
FAM181B, FARS2, FBXL7, FCAR, FCER1G, FCMR, FGFR1OP2, FMO3, FNDC1, FOCAD, FXYD3, GABRR3, GALNTL5, GBA3, GCKR, GFY, GGN, GGT6, GIMAP4, GLUD2, GOLT1B, GPR17, GPR21, GPR22, GSG1L,
GSTA3, H1-2, HAUS1, HBA1, HCAR1, HDHD2, HELT, HIGD2B, HLA-DQA1, HLF, HMX1, HRH1, HROB, HTR3E, IFITM10, IGFL4, ISM2, ITGAM, ITGB5, IZUMO4, KCNA7, KCNF1, KCNK15, KCNRG, KCNU1,
KIAA0319L, KIAA0930, KIAA1755, KIDINS220, KLRK1, LAMP3, LCN12, LCT, LDHC, LHX2, LIN37, LRRC26, LRRC38, LRRC73, LRRIQ4, LTF, LVRN, LYNX1, MAGEA12, MAGEA4, MAPKAP1, MGP, MIER1, MLLT3, MMACHC,
MMP1, MMP13, MRC1, MTRFR, MYH15, MYL7, NIT1, NMBR, NOD2, NSD1, NUDT18, NUP35, OIT3, OR14A16, OR1D2, OR6J1, OR9H1, ORMDL2, P2RY8, PATE2, PAX3, PCDHA13, PCDHGA9, PCDHGB4, PCP4L1,
PDE1B, PDE6A, PDE6C, PDSS2, PLA1A, PLAAT3, PPP1R3C, PRELP, PRPF4, PRR23C, PRSS21, PSENEN, RASA4, RHCG, RILPL2, RIMBP2, RNASEH2A, RNF17, RPL3L, RSPO3, SCN10A, SFTPB, SH2D4B, SLC1A6, SLC22A9,
SLC30A2, SLC34A3, SLC38A8, SLC6A20, SMCO2, SMTNL1, SNX17, SOAT2, SPACDR, SPMIP10, SRMS, STAB1, STMN4, TACC1, TAS2R30, TBX1, TBX15, TENT5D, TIGD3, TMEM132E, TMEM45B, TMEM86A, TNFSF9, TPPP, TPTE2,
UCN, UPK3B, UPP2, USP9X, VAV3, VCX3A, WASHC3, WFDC9, ZAP70, ZBTB33, ZC2HC1B, ZDHHC16, ZDHHC24, ZNF582, ZNF66
